Gene list: CPC015 HT29 6H-gw 1929-10.0
Species: Homo sapiens
Database: Enrichr library LINCS L1000 Chem Pert
Set type: genes differentially expressed after treatment with a drug or compound
Resource: https://clue.io/

Up-regulated or higher (41):
- ICAM3 (intercellular adhesion molecule 3)
- ATP6V1E1 (ATPase H+ transporting V1 subunit E1)
- BLOC1S1 (biogenesis of lysosomal organelles complex 1 subunit 1)
- NOC2L (NOC2 like nucleolar associated transcriptional repressor)
- DKK3 (dickkopf Wnt signaling pathway inhibitor 3)
- BNIP3L (BCL2 interacting protein 3 like)
- RPAP1 (RNA polymerase II associated protein 1)
- CHRNA5 (cholinergic receptor nicotinic alpha 5 subunit)
- MSH6 (mutS homolog 6)
- CCDC7 (coiled-coil domain containing 7)
- CRB1 (crumbs cell polarity complex component 1)
- CTBP2 (C-terminal binding protein 2)
- CPN2 (carboxypeptidase N subunit 2)
- ECEL1 (endothelin converting enzyme like 1)
- CCND2 (cyclin D2)
- TBXA2R (thromboxane A2 receptor)
- CDX1 (caudal type homeobox 1)
- KATNA1 (katanin catalytic subunit A1)
- EXTL1 (exostosin like glycosyltransferase 1)
- ACTB (actin beta)
- CDK10 (cyclin dependent kinase 10)
- RFX5 (regulatory factor X5)
- CNNM3 (cyclin and CBS domain divalent metal cation transport mediator 3)
- HESX1 (HESX homeobox 1)
- ACTC1 (actin alpha cardiac muscle 1)
- CALM1 (calmodulin 1)
- AMZ2 (archaelysin family metallopeptidase 2)
- CD44 (CD44 molecule (IN blood group))
- BAHCC1 (BAH domain and coiled-coil containing 1)
- DOCK6 (dedicator of cytokinesis 6)
- EIF1AX (eukaryotic translation initiation factor 1A X-linked)
- C1orf35 (chromosome 1 open reading frame 35)
- SESN1 (sestrin 1)
- SKIC2 (SKI2 subunit of superkiller complex)
- PTK2B (protein tyrosine kinase 2 beta)
- DNAH3 (dynein axonemal heavy chain 3)
- HEMK1 (HemK methyltransferase 1, mitochondrial release factors N(5)-glutamine)
- RAB11FIP2 (RAB11 family interacting protein 2)
- ASB4 (ankyrin repeat and SOCS box containing 4)
- ARHGEF7 (Rho guanine nucleotide exchange factor 7)
- ARFRP1 (ARF related protein 1)

Down-regulated or lower (52):
IFNA16, ARHGAP22, ADD3, MPP3, SYNRG, DEFB1, SNHG20, TBC1D1, ZNF83, DICER1, IFNA14, OR10J1, ACSF2, BCAR3, HBB, QKI, ARHGAP35, BHLHE40, ZNF821, HNF4A, AMACR, CUL4B, PLEKHH3, NRIP3, USB1,
TCF20, AGPAT4, COPS7B, KAZN, NUDT7, ULK2, OGT, TANC2, IPO9, AURKA, PTPRJ, POU4F2, ATP6V0A1, CDC14B, NTRK2, ARHGAP28, IFT74, PRR5, EGFR, ARHGAP33, KLHL26, CEP104, ITIH4, ESR1, ARHGAP19,
ALOX5AP, CBLB
